# CPC004 HA1E 24H-ouabain-10.0

Organism: Homo sapiens
Source: Enrichr library LINCS L1000 Chem Pert
Set type: genes differentially expressed after treatment with a drug or compound
Resource: https://clue.io/

Up-regulated or higher (155):
RPL13, SLC35A1, NPTN, DCTD, TGFB2, TG, CYP46A1, SULT1E1, C11orf71, CMC2, SYP, HAVCR1, CCND2, CD44, NRXN3, EVL, CNTNAP2, BSG, ZWINT, HNRNPA3, ZNF174, TMEM63A, AURKA, IER3IP1, PSORS1C2,
HNF4G, ITGA2B, ARHGAP28, HFE, ABHD2, REG1CP, FRY, PTMA, MBNL1, CFH, ZNF821, PSMA2, MAP4, SERPINB2, RAD51C, ZNF83, CASP10, LPIN1, PHKB, TAF1A, LMCD1, AP2S1, SORBS1, PRKAG2, GPR107,
OTOF, COL5A3, DHRS7, ZNF16, PTPRF, APOO, IL16, UBQLN2, SNX13, LSM14A, UTP14A, RBMS1, NRG1, HIGD2A, ERAP1, RPL23AP32, HGD, ZNF91, NARS2, CTBP1, CEACAM21, ZNF492, ANXA4, ITSN1, PPP2R5B,
KCNS3, HSPB1, ATP5F1D, TNPO2, EED, XPO7, TRAF5, ERBB3, MAP2K5, KIF5C, PAIP1, ARHGAP33, CHI3L1, SERPINA6, DSN1, MTMR7, BTN2A2, ELAC2, CDX1, ESS2, PPIL2, APOC1, PWP1, FAM234B, MLNR,
DPEP1, DTNA, NRP1, EGF, LOX, DPYSL3, ANGPT2, PPIC, CELP, NR4A2, CEP104, CH25H, ANKRD10, KLHL26, TCL6, FTSJ3, ADAM22, NPM1, GLUD1, OXSR1, CXCL13, GPC1, PPP2R5C, DPM2, PPP2R3B,
CD83, EMC7, TRAM2, BAHCC1, ARL6IP4, TFPI, AQP1, PRAMEF11, MPIG6B, CCDC59, PRCP, TNFRSF25, MSX1, WASHC3, CA14, ANKRD40, KLC2, CRLF3, C6orf62, AHCYL2, ARG2, PPP2R5A, ADCYAP1, MAP3K3, RAD50,
CSNK1A1, NPAS1, ATXN10, SYK, HIGD1B

Down-regulated or lower (268):
CLDN18, DYNC2LI1, BNIP3L, CHN2, OXSM, H2BC8, KDELR2, JUN, ARHGAP33, HAND2, CADM4, CDH10, CCN2, SLC25A14, BGN, EIF3M, CYP4B1, PLS1, AICDA, BUB1, ELAVL1, PRDX6, CREB1, TATDN2, MYO10,
BBLN, B3GALT1, ANGPT1, STIMATE, FOXG1, ACAT1, ABCG1, APOD, DTNB, GGA1, AKAP1, MAPKAPK2, CTAG2, GOLGA7, CCHCR1, HEBP1, ABCC3, NOSIP, GPC1, CCT8L2, UTP25, ASF1A, COX8A, ATF3, CANT1,
SUGCT, TIMCC, CUL1, RADX, UFM1, ABCA2, MNAT1, CLN3, SPP1, HNRNPH2, IFT74, ETHE1, CD8A, DCAF6, DHRS2, GPR18, RERGL, CYLD, APIP, APOC4, SNCA, PSMC6, ARPP19, ABHD6, RFX5,
SPAG7, AP3D1, DRD1, AKAP10, GUSBP11, PXN, FOXO4, HBB, CSPG4, DCAF7, FUBP1, GJA8, GNPTAB, FRMPD4, RETREG2, DCC, GET1, PTGER4, SCARB1, CALM1, CD7, CLTB, CEP135, ASAP3, EGFR,
GABRR2, CTSS, HLTF, DNAJC1, RRP8, NUS1P3, ARHGAP11A, GRID2, CRISP1, NUP133, CTNNA1, PAPPA2, ALDH6A1, C6, EIF2B3, GPRASP1, CRY1, EPS8L1, FBP2, XPNPEP3, DPH5, ATRX, FAIM, COPB2, DAPK3,
MRPL12, EFNA4, STX4, CACNB2, NT5DC2, DEK, GNG11, CD86, CLEC7A, SLF2, ADO, GPC4, PIP4K2B, CHTOP, STUB1, UMPS, DIO3, CLEC5A, TMED10, FNDC3B, CDK9, NPY4R, CACNB1, CDK13, PIK3C2B,
AJAP1, STXBP2, FOXJ1, CLEC4M, CDC14B, ASGR2, ANGEL2, CEP97, GALR3, IFT122, GZMK, BLOC1S1, CD1E, HESX1, AOX1, CENPC, CDK16, RBM15B, HDGFL3, DAXX, COL19A1, HFE, NOLC1, CD28, FAM135A,
AKT3, EIF5A, TWF2, GNB5, DOCK6, SGCB, BCAT2, HLA-DRB6, CD27, CCZ1, C9, GPR65, EYA2, CYP2W1, CLXN, KIT, PIK3R4, ATP7A, CSNK2A1, CLASP2, FASTKD2, RNMT, AP1M2, TP53BP1, CREBL2,
CCDC25, ARMC9, GLCE, MAP4K4, CTSH, DCK, KIF14, CD4, LRRC41, PMM2, APRT, CHRDL1, MUC1, ADAM20, CROCC, HEMK1, GRN, BNC2, FXR2, CLOCK, ADAM2, CHD3, SLC75A1, HMGCS1, ELF4,
CNPPD1, GFI1, DKC1, DCUN1D4, CCKAR, CSTF1, DCTN3, ACKR1, CEACAM6, CALM3, DKK3, EML3, PLSCR1, DHX9, APOL5, EEF1D, SKIC2, PECR, COL8A1, DNAJC22, IL6, CEACAM5, CPSF1, LYRM1, BLNK,
TMEM109, AMIGO2, ATF6, GABPB1-IT1, CSF2RA, ADGRB3, CDKL3, CRBN, KIAA0509, ANK1, TRIM2, IDH2, EVA1B, RECK, BLVRA, FADS1, BCLAF1, DDX3X
